Set: O-Glcnac Affecting Compartment Mybl1 GSE93656 1
Species: Homo sapiens
Database: Enrichr library RNAseq Automatic GEO Signatures Human
Study: GSE93656
Set type: genes differentially expressed between conditions of a GEO RNA-seq study

Up-regulated or higher (250):
DNAAF11 PCLO FILIP1L AL161905.1 ITGA1 CFH FAM229B CD9 EPHB6 CXCL8 LBHD1 PRSS2 BAAT PADI2 ARHGDIB CXCL1 DBNDD1 CACNB3 ISY1-RAB43 SLC25A42 SPC24 IFT22 PMS2P9 ANXA5 SIRT2
DYNLRB1 TMEM143 IFIT3 GGH TPPP3 JCAD PODXL AMACR CTAGE8 PACC1 RP11-756A22.7 TPTEP1 RNF24 EEF1AKMT1 FARP1 LGR6 ENHO AMZ2 PKIG TNFAIP8 RIDA SLC12A6 TRNAU1AP KIF3A CITED1
KLF12 PADI1 ZNF613 FSD1 BRSK2 NPIPB3 VPS13C SYNE2 HTRA2 TGFBI AGO1 MYADM SLC2A11 AC002398.9 BACE1 MTATP6P1 PRAF2 PIERCE1 SERINC2 PLAAT4 STK38 SPINT1 CSPG4 SLC46A3 TSPAN6
CLEC3A PRSS22 SEC22C RBMS2 MBNL2 PLEKHB1 F2R PSMC1P1 PHGR1 DYNLT2B RP11-611O2.3 TRIM16 CCNJL ADGRL1 ZNF577 NECTIN4 TREML2 RTKN2 SLC68A1 OAS3 CTSZ LYPD6B CD37 PCGF2 SS18
SYS1-DBNDD2 MAPRE3 NDRG3 S100A2 RP11-61N20.3 FAM13B RP11-468E2.2 GTF3A TRPV6 ULBP2 MYPOP NTAN1 CH17-264B6.4 LGALS1 WNT10A RP11-49K24.6 TMEM255B BBS9 SLC16A3 TEF PDE6D PPP2R5B NFE2L3 AC092933.4 RIGI
CFAP36 SAMHD1 DAP ZNF20 SAMD9 IFIT1 SLC9A7 AC240274.1 MAP1LC3A SLC14A1 AKAP12 KCTD7 PLCD3 LRRC28 ANXA6 PSCA MT-CYB KCTD17 HMGB1P5 COL16A1 WDR54 HHLA1 TMSB4X TMEM80 ANXA1
EIF4EBP2 AC241377.1 RP11-466H18.1 SP110 USP50 KATNAL1 AQP5 PARP14 WFS1 KIF3C NNMT SBK1 TACSTD2 HELZ2 PAIP2B PITX2 CNPY4 MT2A HOXB8 TRIM31 POC1B-GALNT4 PHF1 CD274 PPL ZNF778
CNN3 TOP6BL HSD17B10 BCAM MT-ATP6 MEX3A S100A4 ADCY2 SORT1 CTSD NOMO3 P3H1 MT-ND3 NUCB2 CEACAM1 FRY TNS4 ATP6V0E2 FAM231D BGN NOXO1 IFNWP19 WNT11 CAV1 UGT1A5
FAM182B TGIF2 USP40 ZBED10P TBC1D3L MT-ATP8 C17orf67 DISP2 IKZF3 IGFL4 SHF MUC16 IRF9 TMED4 TRIM29 ZNF432 GTF2IRD1P1 NECTIN1 CTD-3074O7.11 ZNF37BP PAQR8 KLHL22 UGT1A8 CST6 TNFAIP2
SLC4A11 CCDC92 SLFN5 EVI5L WFDC2 GATA2 ST6GAL1 SLC28A3 UGT1A3 TINAGL1 TGM2 SLC2A12 PTPN13 IFT27 MDM2 RSU1 FRMD5 DOCK4 ASRGL1 TLR4 AC093616.4 MAGEA6 ARL3 TM7SF2 TMEM63B

Down-regulated or lower (250):
ZNF226, LRP1, PCDHA10, OAT, ICOSLG, SACK1A, HKDC1, CHST4, HTR1D, CPNE7, SLC7A7, RIN1, DUSP23, OGA, CARNS1, MUC13, TRAPPC2B, FOXA2, MAPK11, POLD4, SYT13, CD99, YBX2, FXYD3, NDRG1,
OBSCN, OPLAH, SLC67A1, GRB7, CA12, ASPHD1, EEF1A2, LIMS2, RNF103, CKMT1B, MPP3, C2orf72, CHPT1, CLIP2, BLVRB, CEACAM18, APLP1, FUT4, TMEM191A, CDX1, ABCC6P1, TMEM176B, DPP4, KCTD15, MTSS1,
CYP1B1, ABHD14B, CD81, IGFBP2, GNB3, SLC39A5, IHH, PCSK9, IGFL2, TMEM37, EGR1, FA2H, RP11-443P15.2, ACSM3, AKR1C2, LGALS4, KCNH2, GLYCTK, AREG, CKMT1A, FABP6, PTGR1, VIL1, ESPN, LTBP4,
CDA, TM4SF5, CYB5R2, DHRS2, NSMF, SCCPDH, CAPN9, TSPO, AKR7A3, GALNT4, AOC1, ASMTL, EPS8L3, RNF157, KIF12, DHFRP1, TMEM52, ST6GALNAC3, H2AC18, SH3TC1, CEACAM6, PKD1P1, TIMP4, MRPL54, OGT,
COL6A1, BCAT2, ALDH3A1, DPEP1, FUOM, METTL27, SEZ6L2, RP11-5A19.5, IRF5, GRB10, CIDEC, METRN, FGFR3, SLC43A1, HAGHL, TMEM150B, IMPA2, LGALS2, NUDT8, FBXO44, RTN4RL2, PRR15L, TPM2, DDC, KLF4,
CHST13, ALDH2, RAPGEFL1, GAL3ST1, DMKN, NINJ1, SNAPC2, DUSP7, SH3PXD2B, SNX10, UACA, SH2D2A, IL17RE, LA16C-306E5.2, ACY3, PRSS16, ENTPD2, SERPINE2, ANKS4B, RASA4, F3, AKR1C1, MYO7B, NME4, SLC5A1,
FGFR4, REEP6, ARSL, FAH, ECM1, P3H3, AC005077.14, GALNT1, TNNI3, CKB, NMT2, CA9, PLAUR, CDC42EP1, KRTCAP3, SLPI, AGMAT, STAT5B, AKR1B10, AGT, NDRG2, TIMM13, HR, PPP1R1B, PLTP,
CSPG5, PDZK1, AKR1C3, SAMD5, LINC03040, IGSF8, ECI2, PLCG2, SIGLEC12, HIGD2A, LDLRAP1, MOGAT3, AP003419.11, HMGCS1, ROBO3, RGS2, PECR, CYP4F11, BAIAP2L2, RAB40B, AZGP1, ZNF618, ATP1B1, ALDH5A1, DNPH1,
FBXO2, MUC5B, TLDC2, KLK11, AC010970.2, NEB, ANXA13, PTPRN2, REX1BD, COMTD1, RASA4B, FZD5, CDX2, IQGAP2, GRAMD1B, DSEL, HEPH, TMC5, SLC39A4, TMT1B, SMPD3, KLF11, PKDCC, CAPN5, ITPKA,
SDSL, SLC30A2, PDZK1IP1, TSPAN17, MAPK12, CCL15, FAHD2B, SDC3, MT1G, UNC5B, CDH17, MDFI, NPNT, CCL15-CCL14, C11orf86, KCNQ1, TNFSF12-TNFSF13, PIM1, TM4SF4, GPD1, GUSBP3, DNAJC22, GCKR, MYO1A, PHETA1
